# CSK

Organism: Homo sapiens
Source: Harmonizome dataset CM4AI KOLF21J CRISPRi Gene Perturbation Atlas
Set type: gene perturbation
Association: gene-gene perturbation associations by differential expression of gene A following perturbation of gene B
Measurement: gene expression by RNA-seq

c-src tyrosine kinase.  (NCBI Entrez Gene Database, 1445)

Increased expression (246):
SRMS SIRPB1 OR10A6 DAPP1 FOLR2 SIGLEC7 C19orf67 SLC23A3 CA6 TCAF2 THRSP RASSF10 SOX18 NR1H4 COLEC10 MS4A4E GPR52 SLC26A9 SLC26A4 RXFP2 CELF3 IL22RA1 NANOS2 KCNE4 NAA11
GRIFIN SOST DSPP ANKRD30B BANF2 PGM5 ZPLD1 SDSL TGM6 IFNK SLC22A9 ABCA4 CRYGN ACOT12 CHD5 SLC39A12 CPLX3 ASGR2 RSPH3 SPHK1 SPACA5 MPP4 TEX35 LOC107986837 CFAP65
DEFB108B GBP4 GBP2 FRG2C CEACAM5 PROZ ASB4 HTR3B GATA2 HTD2 TMEM275 COXFA4L2 CIMIP2C ERLN LOC124906010 GREP1 CPHXL MEIOSIN GSTT4 KASH5 PLAAT4 PRDM7 CSAG1 FOSL1 CCDC13
RHOXF2 IL12RB1 PVRIG FPR1 SLC22A16 SRPX2 GJA3 FAM187B CLEC3A OR51B5 UGT2A1 BEST3 NPIPB8 ZAR1L LRRC3C PGC ADGRG1 OR11A1 MSX2 FCER2 AGTR1 ANKRD2 CSF2RB CRYBB2 CYSLTR1
C2CD4A LCN9 WFDC6 HMGCS2 SERINC4 C16orf78 CGB2 SERPINB11 ADGRA1 SOWAHA MRGPRE ERICH4 CT55 RNF112 SLC13A2 EDN3 NLRC5 CERKL P2RY13 MUC17 TSPAN19 FAIM2 LHPP KCNA2 KCNA5
OTP LMX1A C10orf105 EOMES OR13G1 ORM2 IL40 KISS1 CHIT1 FGR PIP NTN5 SYNGR4 NOBOX LHX2 GJC2 ZNF132 NTSR2 PRRX1 TECRL IL13RA2 WDFY4 ABCA10 STMND1 IGFL1
ZNF474 ZMYND10 IL12A ANKRD33 NUTM2D LRCOL1 ENDOU TSKS SLC51B TP53AIP1 PXT1 AQP10 ZBTB42 AQP3 DIO1 MYO16 ANTXR2 ATOSA KRTDAP PTGFR CPNE3 MXRA5 ECSCR VPS35 GEM
PIK3C3 YIPF2 SLX4 SFMBT2 KTN1 MSANTD4 HCLS1 ADAM29 WDR93 TICAM1 NCR1 DND1 MOG INSM1 STKLD1 CNTNAP4 STAB1 TNFSF13B CHEK2 CCDC166 DENND6A GPT2 SUPT16H SUGT1 C10orf88
SORBS1 OGA ANKRD36C XRCC5 DTX1 SLIRP NCAPD3 C3orf52 DACT3 ZNF493 FAM76B CACTIN ZNF585B ASTN1 KYAT3 NUDCD1 LIN28A ELF3 CERS1 MITD1 NEK10 VEGFA GBA2 BOP1 RBM15B
SNAPC3 FBRSL1 CCDC18 NAXD ZDHHC14 ZHX3 CABIN1 FNDC11 FUNDC2 CLDN19 LRRN3 DCLK1 MDFI RMP24 GNAI2 SFT2D2 MED24 EPN1 DEDD2 APOM SKI

Decreased expression (101):
- SMPD3 (sphingomyelin phosphodiesterase 3)
- APOBEC3G (apolipoprotein B mRNA editing enzyme catalytic subunit 3G)
- RPH3A (rabphilin 3A)
- ECM1 (extracellular matrix protein 1)
- PCDH19 (protocadherin 19)
- POTEJ (POTE ankyrin domain family member J)
- ACSM4 (acyl-CoA synthetase medium chain family member 4)
- CD177 (CD177 molecule)
- GABRD (gamma-aminobutyric acid type A receptor subunit delta)
- ABCC11 (ATP binding cassette subfamily C member 11)
- FNDC1 (fibronectin type III domain containing 1)
- MYO1A (myosin IA)
- LEP (leptin)
- ACTA1 (actin alpha 1, skeletal muscle)
- PDE7B (phosphodiesterase 7B)
- PCDH8 (protocadherin 8)
- HCST (hematopoietic cell signal transducer)
- MYBPC1 (myosin binding protein C1)
- COL15A1 (collagen type XV alpha 1 chain)
- SLC46A3 (solute carrier family 46 member 3)
- ACTG2 (actin gamma 2, smooth muscle)
- RNF39 (ring finger protein 39)
- BRDT (bromodomain testis associated)
- CA5A (carbonic anhydrase 5A)
- PEAK3 (PEAK family member 3)
- AKR7A3 (aldo-keto reductase family 7 member A3)
- AKNAD1 (AKNA domain containing 1)
- DEFB131B (defensin beta 131B)
- GOLGA6B (golgin A6 family member B)
- EFCC1 (EF-hand and coiled-coil domain containing 1)
- ZC3H11C (zinc finger CCCH-type containing 11C)
- RGCC (regulator of cell cycle)
- SYTL3 (synaptotagmin like 3)
- ZNF562 (zinc finger protein 562)
- ASH2L (ASH2 like, histone lysine methyltransferase complex subunit)
- CHFR (checkpoint with forkhead and ring finger domains)
- MLST8 (MTOR associated protein MLST8)
- ANGEL2 (angel homolog 2)
- BCDIN3D (BCDIN3 domain containing RNA methyltransferase)
- MOB3C (MOB kinase activator 3C)
- HPS6 (HPS6 biogenesis of lysosomal organelles complex 2 subunit 3)
- TEDC1 (tubulin epsilon and delta complex 1)
- GRID2 (glutamate ionotropic receptor delta type subunit 2)
- ING5 (inhibitor of growth family member 5)
- PHC1 (polyhomeotic homolog 1)
- PRCD (photoreceptor disc component)
- PDE11A (phosphodiesterase 11A)
- U2AF1L4 (U2 small nuclear RNA auxiliary factor 1 like 4)
- TMEM132B (transmembrane protein 132B)
- KAT2A (lysine acetyltransferase 2A)
- TMEM256 (transmembrane protein 256)
- LCN2 (lipocalin 2)
- SHISA3 (shisa family member 3)
- GPR137 (G protein-coupled receptor 137)
- TCEAL8 (transcription elongation factor A like 8)
- IL1R1 (interleukin 1 receptor type 1)
- ATP5MK (ATP synthase membrane subunit k)
- B3GNT4 (UDP-GlcNAc:betaGal beta-1,3-N-acetylglucosaminyltransferase 4)
- TRAM1L1 (translocation associated membrane protein 1 like 1)
- PTH2 (parathyroid hormone 2)
- DIAPH3 (diaphanous related formin 3)
- ANKRD45 (ankyrin repeat domain 45)
- STX17 (syntaxin 17)
- GTSE1 (G2 and S-phase expressed 1)
- ZNF48 (zinc finger protein 48)
- MEA1 (male-enhanced antigen 1)
- UBAP1 (ubiquitin associated protein 1)
- ANKRD31 (ankyrin repeat domain 31)
- C11orf24 (chromosome 11 open reading frame 24)
- A4GALT (alpha 1,4-galactosyltransferase (P1PK blood group))
- PEA15 (proliferation and apoptosis adaptor protein 15)
- NUBP1 (NUBP iron-sulfur cluster assembly factor 1, cytosolic)
- ZC3H15 (zinc finger CCCH-type containing 15)
- NME5 (NME/NM23 family member 5)
- IDE (insulin degrading enzyme)
- HEY1 (hes related family bHLH transcription factor with YRPW motif 1)
- WASHC2C (WASH complex subunit 2C)
- MPPED1 (metallophosphoesterase domain containing 1)
- COPS8 (COP9 signalosome subunit 8)
- RER1 (retention in endoplasmic reticulum sorting receptor 1)
- DCBLD1 (discoidin, CUB and LCCL domain containing 1)
- SLC25A33 (solute carrier family 25 member 33)
- PRPH2 (peripherin 2)
- TNC (tenascin C)
- KLHL34 (kelch like family member 34)
- NDE1 (nudE neurodevelopment protein 1)
- ZNF93 (zinc finger protein 93)
- WTAP (WT1 associated protein)
- LYRM7 (LYR motif containing 7)
- EIF1 (eukaryotic translation initiation factor 1)
- SAXO6 (stabilizer of axonemal microtubules 6)
- SMIM24 (small integral membrane protein 24)
- TOP3A (DNA topoisomerase III alpha)
- NCR3LG1 (natural killer cell cytotoxicity receptor 3 ligand 1)
- NKD1 (NKD inhibitor of Wnt signaling pathway 1)
- PIGQ (phosphatidylinositol glycan anchor biosynthesis class Q)
- SH2B3 (SH2B adaptor protein 3)
- UBXN4 (UBX domain protein 4)
- ZSWIM1 (zinc finger SWIM-type containing 1)
- HTR1F (5-hydroxytryptamine receptor 1F)
- TMEM164 (transmembrane protein 164)
